TUBG1
Homo sapiens, Harmonizome dataset LINCS L1000 CMAP CRISPR Knockout Consensus Signatures

tubulin, gamma 1. This gene encodes a member of the tubulin superfamily. The encoded protein localizes to the centrosome where it binds to microtubules as part of a complex referred to as the gamma-tubulin ring complex. The protein mediates microtubule nucleation and is required for microtubule formation and progression of the cell cycle. A pseudogene of this gene is found on chromosome 7. [provided by RefSeq, Jan 2009] (NCBI Entrez Gene Database, 7283)

Link: https://ncbi.nlm.nih.gov/gene/7283
Set type: gene perturbation
Association: gene-gene associations by differential expression of gene A following perturbation of gene B
Measurement: gene expression by L1000 assay

Increased expression (250):
ADIRF, RPS4Y1, TMEM176B, PUF60, CXCL14, IGFBP4, VCAM1, TMEM176A, LGALS4, LSM5, SNX11, NNMT, DNASE1L3, FSCN1, SCGB2A2, MSN, SAMSN1, PIR, PCK1, NEFH, RAPSN, SRGN, KRAS, REX1BD, PDGFRA,
GAL, TFF3, DCXR, BGN, SORBS3, KRT14, SLC3A1, THY1, CCNF, FCGBP, GLDC, PLK1, FASN, PTP4A2, ACAT2, GPR137B, FABP1, HEPH, ALCAM, AKAP12, PAK1IP1, UGT2B15, IL7, UPP1, TEX30,
ZNF423, ARHGAP29, SF3A2, GNG12, ICAM2, ZG16, PFKL, GGCT, SLC75A1, SLC26A3, CD81, GLOD4, UGT2B17, LMNA, TSPAN12, COL6A2, CFH, PAPSS2, ADH1C, SLC4A4, PTEN, EFHD2, ANPEP, PRR5, SLAMF7,
GATM, NID2, AEBP1, ISYNA1, MUC2, NTRK2, EFNB2, RPA3, DPYSL2, SHLD2, PCGF2, PID1, AKR7A3, CDKN1B, C6, PBLD, TMEM47, GBA3, MCM5, KRT20, NSMF, TM4SF4, NAE1, AOC1, ATP5MC1,
GSPT2, RUVBL1, PPDPF, SLC29A1, VPS41, LTBP4, FGFR3, HSD11B1, PTN, CTNND1, NETO2, BOP1, AKR7A2, PIPOX, GATAD2A, NES, PRODH, PLGRKT, SLC38A1, F12, RCAN1, EMP3, RAPGEF5, GSDMD, CA12,
RBM34, AHNAK2, DCAF15, JCHAIN, NID1, BASP1, SYBU, CDO1, PRR7, FAM107A, CHEK2, RGS1, C9, LTBP2, CD36, RNASE1, COL3A1, PMP22, ZNF580, OLFM4, NANS, TXNDC9, NME3, RAP2A, NOTCH3,
ZBTB18, DDAH1, PLAT, CXCL6, MFAP2, CLDN5, HOXC10, C1QB, YTHDF1, UGCG, GLUD1, WWP2, CDH3, SPCS3, SEMA3F, DNAJB14, FAR2, ITIH1, STAB1, CYP3A5, PLSCR4, MT1X, FRZB, SLC25A1, PCDH17,
COL11A1, NANOG, KIF1A, SCRG1, RASIP1, FADS1, CALML4, PSPH, FLNC, HMGCS2, CDC20, INTS1, HMGB2, SIGIRR, AGA, SYNM, TSPO, GRB14, FBP1, RARRES1, SMAD2, PECR, THBD, ALOX15B, PBX3,
AHR, ISLR, SUB1, GUCA2A, VEGFA, REG1B, CDK5RAP3, TCFL5, PDE2A, RANGAP1, IL7R, CXCL9, FHOD1, EVA1B, ZDHHC4, C4BPA, CTSK, SDF2L1, FKBP9, LRFN4, FGL1, UBE2S, PPIP5K2, RTN1, SLC25A32,
ZBTB20, CDH17, BAHCC1, TOX3, LPAR1, HOXC6, APOC2, CEP15, MBL2, UGT2B4, NPTX2, EBI3, APOC1, PDZK1, JUND, TSNAX, PTGDS, CRP, CYP2C9, PTBP2, ARHGDIA, PDLIM4, ALDH4A1, AKT3, KIAA0930

Decreased expression (250):
GNAS GAPDH DKK1 ANXA3 CD55 CASP2 TACSTD2 CEACAM6 S100A9 EIF2S3 S100A8 EPCAM CRISP3 SNCA LTF TNFSF10 DNAJA1 IFI44L CCNG1 SERPINB2 OAS2 COL15A1 SIRT3 COL4A5 MSX1
STATH MEIS1 SPRR3 KYNU SVIL F5 PERP OAS1 CADM1 PDGFC DLK1 IFITM3 CXCL8 SFRP1 IFITM1 HACD1 TNNC1 EGR1 GREB1 OAS3 ADAM10 MS4A3 RALB LCN2 HSP90AB1
STK39 SOBP DCBLD2 TRAM1 MPO SCARB2 PRDX2 CPD HLA-B ITGA6 REXO2 HBD CAPRIN1 HACD3 SLPI MAN2A1 SH3YL1 ZDHHC11 SLC6A14 PGD RBMS1 PEG3 ID1 CUX1 YME1L1
TENT5A TARBP1 ACTB EXOC5 LGALS3BP PRNP MYH10 GASK1B PRAME CEMIP SMARCA1 ARHGEF3 ASAP1 MECOM MARCHF7 MMP8 VLDLR IL32 IL1RN SLC25A3 QPCT PPM1H NFATC3 NFE2 RPL26
DCLRE1C ESRP1 DAZAP2 USP34 ATP5PD EIF5 HSPA8 GULP1 CDKN1A IL6ST IFIT1 UBE2H PCBP2 TMEM230 SSR4 LEF1 B2M CANX HBB IFI6 IFT57 HERC6 MNDA TNNC2 CEACAM8
NMD3 OAZ1 CSTA HSPD1 MDH1 RGCC GALNT12 PPP2CB RAB1A DEPTOR RPL14 BAZ2B TMPRSS11E ALDH1A1 AKR1C3 PLCB4 HLA-A WNK1 CITED2 SMPX APOA1 WAC CAPN7 PEG10 NCK1
FOLR1 S100A12 FILIP1L NCOA4 ADIPOR2 COQ8A CPE MX1 CDA ZNF750 CLEC5A ZNF652 TGFBR2 KRT18 XIC NPM1 SELENOT SNHG32 AFP TM4SF1 RPS26 NIBAN1 MUC16 REEP5 LDB3
CASP8 MRPL42 UGP2 DKK3 ELL2 FCN1 IFI44 VAMP7 DHRS2 CUL1 MYL2 RPL29 GDE1 SERINC1 RIGI SOD2 CS BTBD3 SLC31A2 ST18 WFDC2 UPK1B CCL20 HSP90AA1 CKS2
ACTA1 ATP6V1F KLHL41 ATP5F1C DUSP10 PIP5K1B RNF130 KPNA4 TGFA ELANE ISG15 KLK11 RPL13 RSRC2 PAM GALNT14 ATP6V0E1 TRIM24 CYP1A1 ODAM RGS17 CEACAM1 RANBP9 SRSF1 OAT
LPO APOA2 PHACTR4 DEFB1 CDS1 GUCY2C RPS5 ITGAM TPM3 HSPE1 ATP5MG FN1 EGFL6 YBX3 GUSBP3 PSAP GNS AMPD3 EMC3 S100P LRBA MBD1 PRSS8 FZD6 PRR4
